Alimemazine
Homo sapiens, Enrichr library LINCS L1000 Chem Pert Consensus Sigs

Set type: genes differentially expressed after treatment with a drug or compound
Resource: https://maayanlab.cloud/sigcom-lincs/#/Download

Up-regulated or higher (249):
SPOCK1, HSD11B1, HNMT, FADS1, ASRGL1, RAMP1, HIP1R, ELOVL6, IGFBP6, HSD17B7, TUBA1A, ISG20, ALDH1A1, NPY, MYO1D, PIP, ME1, IRS2, HMGA1, ALDOC, MSMO1, EIF1AY, INSIG1, IDI1, GAS1,
CYP1B1, MCOLN1, TM7SF2, KIAA0930, CLDN10, LSS, LDLR, ERG28, GSTA4, PMP22, CCDC92, CSRP1, CETN2, MAP2K2, IKZF1, EBP, TSPAN8, CD79A, SQLE, ANKRD28, NUPR1, PLXNC1, PPP3CA, PITRM1, CFB,
KDM5D, TSPYL5, ARMCX1, PLN, GSTZ1, DAB2, PHYH, OSBPL10, RNASE1, RAP1GAP, FAP, AOX1, ZNF423, DNAJC12, COMT, MEIS1, PCDH9, SYBU, YPEL1, COL14A1, CDK5RAP3, TFPI, MYH11, HTR2B, UCP2,
DDAH1, WDR7, IDH1, THBS2, CTSA, SERPINF1, CDH2, NR2F2, REG3A, PLD3, LACTB2, CILP, PINK1, HMGCR, TOMM34, SWAP70, ITPK1, MFAP5, FBN1, SYT1, GOLGA8A, PDK4, COL10A1, APOD, MSRB2,
PITPNC1, AKR1B1, FASN, HMGB3, ALDH1A2, SLC15A2, PLSCR4, AGR2, G6PD, ORAI3, RARRES1, POU2AF1, CCN2, HS3ST2, MARCKSL1, CUTA, ATP9A, FA2H, FADS2, TSC22D3, INHBA, SEL1L3, CTSK, NEU1, HOOK2,
CYP51A1, GULP1, MYO5C, DDX3Y, WDTC1, TKT, TPP1, PSAP, SOX9, FSD1, WASHC4, SDCBP, KYNU, RHOBTB1, ALCAM, SLC38A6, PCP4, PIP5K1B, TFF3, CLGN, REG1A, CCL18, MCTP1, FDPS, DHCR7,
FCGR2C, NR2F1, CHAC1, RRAGC, COMP, ICA1, SLC7A11, TFF1, ADAMTS1, OLFM4, PAN2, SLC25A1, PLAU, RNASET2, FUT8, TXNDC9, GLUL, SCD, NEFH, OLFM1, GNA11, SREBF2, CCL13, PTER, BAG6,
CHN2, VAT1, FAR2, CRAT, SC5D, SREBF1, RTN3, KHDRBS3, ARPP19, GATA6, SMAD2, FBXO21, RPS6KA2, NSDHL, NCKAP1L, TPSAB1, NRCAM, UCKL1, LMO3, PLCB1, LPIN1, TM4SF4, MS4A4A, LY96, PDE2A,
SLC2A6, TMEM47, PNMA1, PRUNE2, GPNMB, UGT2B28, OPTN, PIK3IP1, CXCL1, MPDZ, TMEM158, STMN2, CYFIP2, TCN2, GREM1, POR, SFRP4, RPS4Y1, TST, RRAGD, SNX11, HPCAL1, CD59, CLU, FDFT1,
DPYSL2, LZTFL1, PDZRN3, PAIP1, BASP1, CPA3, ACAT2, RNFT2, MAMLD1, LY86, TPSB2, GRINA, DDAH2, PENK, CXCL6, HMGCS1, TLR4, DHCR24, MMD, LXN, SAMD4A, PDGFRL, ROBO1, GPX4

Down-regulated or lower (246):
A2M, ABCC4, ADAM19, ADM, ADPGK, AFP, AMIGO2, ANXA1, APOBEC3G, AQP3, AREG, ARG1, ATF3, ATP10D, ATP5MC3, BEX3, BMP2, BTG2, BTG3, CA12, CA2, CADM1, CALML3, CAPZA1, CAV1,
CCL5, CCND2, CD9, CDC42SE1, CDH1, CEACAM8, CHP1, CHST2, CKAP4, CLC, CLIC3, CMPK1, CNN3, CNPY3, COL1A2, COL3A1, COL5A2, CRCT1, CRISP3, CRYAB, CSNK2A1, CST7, CTNND1, CTSV, CYCS,
DDX21, DEFA4, DENND1B, DFFA, DKK1, DLC1, DLX2, DLX5, DNAJA3, DSG2, DYNLT1, E2F2, EIF1AX, EIF4G1, ELANE, ENC1, ESRP2, EXPH5, EZR, FABP5, FASTKD1, FCER1A, FCN3, FERMT1, FGFR3,
FMO1, FOSB, FRZB, GALNT12, GBP1, GCLC, GGH, GLDC, GLS, GLTP, GNLY, GPATCH8, GPR87, GSPT1, GTF3C4, GZMB, GZMH, HACD3, HAPLN1, HBB, HBD, HDGFL3, HIC2, HMGCS2, HOMER1,
HOXA1, HOXB2, HSD11B2, HSPA8, HSPB8, ID1, ID3, IL1RN, IL27RA, IRF1, ITGA4, ITGA6, ITM2A, IVL, IVNS1ABP, JMJD6, JUP, KANK1, KIAA0232, KLHL21, KRT10, KRT13, KRT14, KRT16, KRT5,
KRT6A, LAP3, LBH, LEF1, LMNB1, LPL, LSM12, LY6D, LY6E, LY75, LYPD3, MALL, MARK1, MBTPS1, MCL1, ME2, MED28, MICU2, MMP9, MPO, MRPL20, MRPL57, MRPS12, MS4A3, MSL2,
MSX1, MTX2, MXI1, MYBL1, NCBP1, NES, NFATC3, NOP16, NOP2, NOTCH3, NXT1, OBSL1, ODC1, ORM1, P2RY14, P3H2, PCK1, PCNA, PERP, PFN2, PKP1, PLBD1, PLEKHA1, PMM2, POLE3,
POLR1D, POSTN, PRELID3B, PRG2, PRKD3, PRPF4, PRR7, PTCH1, PTGS2, PTP4A3, PUDP, RAB25, RADX, RBM26, RBM4, RCAN1, RCN2, RGCC, RHCG, RIOX2, RNF11, RRM2, RRN3, RRS1, RXRA,
S100A12, S100A2, S100A8, S100P, SCGB1D2, SCGB2A1, SERTAD3, SFTPD, SIK1, SLBP, SLC23A2, SLC25A32, SLC26A2, SLC2A1, SLC2A3, SLC4A1, SLC4A4, SLC7A1, SMAD7, SMCHD1, SNAI2, SNRPB, SOWAHC, SPINK1, SPRR1A,
SPRR1B, SPRR2B, SPRR3, SRSF7, STK24, TFRC, TGFBI, TIGAR, TIMM17B, TMSB15A, TNNC1, TUBB6, TUFT1, TXN, UBE2E3, UCK2, UPK3B, UXS1, WIF1, YRDC, ZMYM2
